Organism: Homo sapiens
Source: Harmonizome dataset CMAP Signatures of Differentially Expressed Genes for Small Molecules
Set type: small molecule perturbation
Association: gene-small molecule associations by differential expression of gene following small molecule perturbation
Measurement: gene expression by microarray

Increased expression (99):
ACBD4 AEN AP1S1 ARHGEF4 ARVCF BAD BAIAP2 BAX BAZ2A C4BPA CASP2 CCDC177 CDC42EP4 CEACAM4 CLCA1 COMT COPS2 CRK DDX3X E2F4 EDA ERO1A ETV4 FBXO41 FGFR1
FMO4 FN1 GJB1 GNA12 GOSR2 HFE HOXC4 IDH3G IFITM3 IL1RAP INPP4A INPP5K IRF2BP1 KCNQ1 KDM2A KLF3 LIMD2 LYRM9 MCAM MICALL1 MIIP MKS1 MLC1 MT3 MXD4
MYL4 NAA11 NBEAL2 NEDD9 NOTCH1 NOTCH2 NR4A1 NSD3 ODF2 ORC4 PAK2 PARVB PBX2 PHB1 PNPLA6 PRDM11 PRF1 R3HDM1 RAB3GAP1 RABL6 RANBP1 RANBP3 RARA RGS1 RNF121
RNF39 RRP1B RTF1 SLC8B1 SMARCD2 SPX ST3GAL2 SUGP1 TBC1D4 TCL1A THNSL2 TMEM74B TMT1A TOR4A TRPV2 TSFM TSPYL2 TUBA4B USF2 VANGL1 VARS1 WHR1 ZCCHC4 ZNF609

Decreased expression (100):
RESF1, CPOX, TRAF6, ACSL4, OXR1, KCTD9, BCL7C, ZNF180, PTER, AP5M1, F13A1, FBXO5, TSC22D1, MT1HL1, RDH14, IGKV1D-13, INO80D, BCL2L2, AZI2, TMEM158, RBMS3, KLRG1, LGALS3, RWDD3, BEX1,
MKLN1, DIXDC1, TMEM242, MGAM, ZNF573, PLCD1, BCL10, CLPB, MAGOHB, DENND4A, DNAJA4, TMEM183A, ORC2, UGGT2, GMPPB, NAA16, RHPN1-AS1, PUDP, GNG10, USP20, ATAT1, RNF167, CLTCL1, NXPH3, FAM3C,
PIGK, PBX3, RPS4Y1, XYLT1, WDR5B, SLC25A40, NDUFB6, OSBPL11, UBA2, ZNF652, WDR11, TAC3, PARG, TMED1, TJP2, MINDY1, TRIM8, TMEM115, PDSS2, CSNK1G3, ZNF140, LETMD1, METTL18, CHMP3, MFHAS1,
HGSNAT, CLEC7A, MPC2, DPYD, DBF4, FAM222B, PIK3C2B, GMEB1, SDHAF3, LTN1, SPIN1, SLC12A2, PPT1, FCHO1, PSMC6, AP1G1, TSLIG2, ZEB2, NFE2L2, SEC22A, ACP2, SLPI, BST1, PUS7L, SMNDC1

Gene set: metampicillin-1440
